# GSE239844 8 V 12 CRIZOTINIB HUMAN

Organism: Homo sapiens
Source: Enrichr library RummaGEO DrugPerturbations 2025
Set type: genes differentially expressed after treatment with a drug or compound
Resource: https://rummageo.com/

Up-regulated or higher (141):
- AKT3 (AKT serine/threonine kinase 3)
- ALS2 (alsin Rho guanine nucleotide exchange factor ALS2)
- ANKRD35 (ankyrin repeat domain 35)
- ARHGEF40 (Rho guanine nucleotide exchange factor 40)
- ARMCX6 (armadillo repeat containing X-linked 6)
- ASB8 (ankyrin repeat and SOCS box containing 8)
- ATRNL1 (attractin like 1)
- BCHE (butyrylcholinesterase)
- BCL11B (BCL11 transcription factor B)
- BCORL1 (BCL6 corepressor like 1)
- BMP1 (bone morphogenetic protein 1)
- CARD6 (caspase recruitment domain family member 6)
- CCND2 (cyclin D2)
- CD302 (CD302 molecule)
- CEP162 (centrosomal protein 162)
- CFAP161 (cilia and flagella associated protein 161)
- CLCN4 (Cl-/H+ antiporter 4)
- CLSTN3 (calsyntenin 3)
- CNTNAP1 (contactin associated protein 1)
- COL6A2 (collagen type VI alpha 2 chain)
- CRACDL (CRACD like)
- CREB3L2 (cAMP responsive element binding protein 3 like 2)
- CTSO (cathepsin O)
- DLX1 (distal-less homeobox 1)
- DMRT2 (doublesex and mab-3 related transcription factor 2)
- DNAJB12 (DnaJ heat shock protein family (Hsp40) member B12)
- ECE1 (endothelin converting enzyme 1)
- EDARADD (EDAR associated via death domain)
- EEPD1 (endonuclease/exonuclease/phosphatase family domain containing 1)
- ELFN1 (extracellular leucine rich repeat and fibronectin type III domain containing 1)
- ELOVL4 (ELOVL fatty acid elongase 4)
- ENTPD4 (ectonucleoside triphosphate diphosphohydrolase 4)
- EPHA3 (EPH receptor A3)
- EPHA5 (EPH receptor A5)
- ERAP2 (endoplasmic reticulum aminopeptidase 2)
- ERFL (ETS repressor factor like)
- F8A2 (coagulation factor VIII associated 2)
- F8A3 (coagulation factor VIII associated 3)
- FAM171B (family with sequence similarity 171 member B)
- FAM199X (family with sequence similarity 199, X-linked)
- FASN (fatty acid synthase)
- FBXO27 (F-box protein 27)
- FHIP2B (FHF complex subunit HOOK interacting protein 2B)
- FMNL3 (formin like 3)
- FNDC4 (fibronectin type III domain containing 4)
- FREM2 (FRAS1 related extracellular matrix 2)
- FRS2 (fibroblast growth factor receptor substrate 2)
- GNA12 (G protein subunit alpha 12)
- GPR176 (G protein-coupled receptor 176)
- GPX7 (glutathione peroxidase 7)
- GSC (goosecoid homeobox)
- GSPT2 (G1 to S phase transition 2)
- H2AC4 (H2A clustered histone 4)
- H2AC7 (H2A clustered histone 7)
- HGSNAT (heparan-alpha-glucosaminide N-acetyltransferase)
- HHAT (hedgehog acyltransferase)
- HIP1 (huntingtin interacting protein 1)
- HNRNPC (heterogeneous nuclear ribonucleoprotein C)
- HOXC6 (homeobox C6)
- HOXD12 (homeobox D12)
- KIF3C (kinesin family member 3C)
- KLF12 (KLF transcription factor 12)
- KRT81 (keratin 81)
- KRT86 (keratin 86)
- LAMP2 (lysosome associated membrane protein 2)
- LDHB (lactate dehydrogenase B)
- LINGO2 (leucine rich repeat and Ig domain containing 2)
- LMBR1L (limb development membrane protein 1 like)
- MAGEB17 (MAGE family member B17)
- MB21D2 (Mab-21 domain containing 2)
- MCF2L2 (MCF.2 cell line derived transforming sequence-like 2)
- METAP2 (methionyl aminopeptidase 2)
- MFSD11 (major facilitator superfamily domain containing 11)
- MICU3 (mitochondrial calcium uptake 3)
- MITF (melanocyte inducing transcription factor)
- MMRN1 (multimerin 1)
- MPPE1 (metallophosphoesterase 1)
- MTMR9 (myotubularin related protein 9)
- MYOM2 (myomesin 2)
- NBPF10 (NBPF member 10)
- NCOA4 (nuclear receptor coactivator 4)
- NELL2 (neural EGFL like 2)
- NINL (ninein like)
- NLRP1 (NLR family pyrin domain containing 1)
- OCRL (OCRL inositol polyphosphate-5-phosphatase)
- OR2M3 (olfactory receptor family 2 subfamily M member 3)
- OTOGL (otogelin like)
- PABPC4L (poly(A) binding protein cytoplasmic 4 like)
- PAFAH1B1 (platelet activating factor acetylhydrolase 1b regulatory subunit 1)
- PBX1 (PBX homeobox 1)
- PCDHGB5 (protocadherin gamma subfamily B, 5)
- PDCD1LG2 (programmed cell death 1 ligand 2)
- PDCD4 (programmed cell death 4)
- PGAP4 (post-GPI attachment to proteins GalNAc transferase 4)
- PGR (progesterone receptor)
- PIANP (PILR alpha associated neural protein)
- PLCB4 (phospholipase C beta 4)
- PLCL2 (phospholipase C like 2)
- PPP3CA (protein phosphatase 3 catalytic subunit alpha)
- PRDM6 (PR/SET domain 6)
- PRKD3 (protein kinase D3)
- PTGES2 (prostaglandin E synthase 2)
- PTPN14 (protein tyrosine phosphatase non-receptor type 14)
- QPCT (glutaminyl-peptide cyclotransferase)
- RABGEF1 (RAB guanine nucleotide exchange factor 1)
- RHOQ (ras homolog family member Q)
- RNF170 (ring finger protein 170)
- RNF32 (ring finger protein 32)
- RPS6KC1 (ribosomal protein S6 kinase C1)
- SCIMP (SLP adaptor and CSK interacting membrane protein)
- SFMBT2 (Scm like with four mbt domains 2)
- SFRP4 (secreted frizzled related protein 4)
- SH3BGRL (SH3 domain binding glutamate rich protein like)
- SHH (sonic hedgehog signaling molecule)
- SLC25A53 (solute carrier family 25 member 53)
- SLCO1B1 (solute carrier organic anion transporter family member 1B1)
- SMARCA1 (SNF2 related chromatin remodeling ATPase 1)
- SMPD1 (sphingomyelin phosphodiesterase 1)
- SNRPN (small nuclear ribonucleoprotein polypeptide N)
- SPOCK3 (SPARC (osteonectin), cwcv and kazal like domains proteoglycan 3)
- SPTAN1 (spectrin alpha, non-erythrocytic 1)
- SUSD1 (sushi domain containing 1)
- SYNPO (synaptopodin)
- TAF7 (TATA-box binding protein associated factor 7)
- TRAM2 (translocation associated membrane protein 2)
- TTYH3 (tweety family member 3)
- TUSC3 (tumor suppressor candidate 3)
- VOPP1 (VOPP1 WW domain binding protein)
- WBP1L (WW domain binding protein 1 like)
- WIPF1 (WAS/WASL interacting protein family member 1)
- WIPI1 (WD repeat domain, phosphoinositide interacting 1)
- ZBTB18 (zinc finger and BTB domain containing 18)
- ZC4H2 (zinc finger C4H2-type containing)
- ZMAT1 (zinc finger matrin-type 1)
- ZNF268 (zinc finger protein 268)
- ZNF429 (zinc finger protein 429)
- ZNF462 (zinc finger protein 462)
- ZNF711 (ZFX family zinc finger ZNF711)
- ZNF717 (zinc finger protein 717)
- ZNF827 (zinc finger protein 827)
- ZSCAN23 (zinc finger and SCAN domain containing 23)

Down-regulated or lower (190):
NECTIN1, ZNF214, RPL7L1, ENOPH1, SRPK1, BIVM, H3C7, SH3RF3, SEPHS2, CHRAC1, PPAN-P2RY11, MBTPS2, AHCTF1, DCPS, UNC5A, RASL10B, CFAP46, RAB31, CLINT1, ZNF880, TAF4B, POLR1H, PUSL1, CYRIB, ZNF829,
DHRS9, THAP12, MAF1, PMM2, IMPDH2, MRPS18A, MRPL4, CARM1, UBA2, HLA-DRB4, MICOS10-NBL1, WDR36, LRIF1, MRPS27, H2BC12, NPM1, HOXD4, FAM81A, ZDHHC11, PAFAH1B2, TMEM200A, PAXBP1, VAPA, C14orf119, DCP1A,
DPAGT1, DPYD, KRT13, XPO5, MLXIPL, PRPF38B, ADCK5, TRIM33, SELPLG, IL4R, CCNI, LRRC3, FOXJ1, NR2C2AP, IDH3A, ARHGAP39, SPCS2, BRD7, MEN1, VPS35, SMC1A, WRNIP1, STX10, TMEM126A, SLC52A2,
POLRMT, INPP5D, GPNMB, TPD52L1, DHX16, ALKBH8, NOB1, MSLN, KLF16, BAK1, FAM167A, DDX3X, CDC27, CYSTM1, RPP25, FRRS1, CPSF7, CSK, KCNK13, B4GALT5, PGAP2, CBR4, PRPF19, SMIM35, EPOP,
KRABD1, ADCY8, SUZ12, PECAM1, CEBPA, NARS2, PRMT5, RAVER1, CTSC, EIF2S3, GTPBP6, MYC, GATA2, EXOSC10, NKX6-1, CPM, POLD1, MACROH2A1, DHX33, TENT4A, SREBF1, ZNF502, SURF6, AHCYL1, DDX10,
ACOX2, MTERF3, ZNF649, RPRD1A, CFDP1, BRCA1, PSMG4, EEF1D, CSDE1, TRAP1, ZNF354C, CEP72, CHERP, UBE3A, GSPT1, DNAAF3, DCLRE1B, APIP, AARS2, WDR74, ZC3H18, THTPA, CASP4, RSL1D1, ZNF132,
SNAPC1, ASAP1, SSRP1, TFAP4, CLPX, SLC25A39, ZNF566, DOT1L, AKR1E2, CUL4A, RNF5, TXLNG, TSNARE1, ILF3, LRPPRC, DAXX, NUDC, ATP1A4, JRK, FOXC1, PTK2, IFI16, CLNS1A, KIF22, TYW1B,
APEX1, TKFC, CPSF1, SERPINH1, KNOP1, KIAA0586, EIF1AX, SYT3, WDR3, ZIK1, GMDS, LY6E, AFG3L2, PPP1R1B, MRPL49

Study: GSE239844
